Gene set: CRCGN015_HEPG2_48H:G09
Species: Homo sapiens
Database: Harmonizome dataset Carcinogenome Chemical Perturbation Carcinogenicity Signatures
Description: 2-chloroacetophenone 11.33 um perturbation at 48 h in HEPG2 (Carcinogenome)
Set type: small molecule perturbation
Association: gene-small molecule perturbation associations by differential expression of gene following small molecule perturbation
Measurement: gene expression by L1000 assay

Increased expression (8):
BACE2, COPS7A, SCAND1, PPP1R13B, SLC75A1, PKN1, KIFBP, IDE

Decreased expression (8):
ADI1, LOC124907782, UFM1, CENPE, MSH6, RHOB, PELI1, SLC35E2B
